Clpp KO mouse GSE40207 sample 570
Mus musculus, Enrichr library Gene Perturbations from GEO

Study: GSE40207
Set type: genes differentially expressed after knockdown, knockout, mutation or overexpression of the named gene
Resource: http://www.ncbi.nlm.nih.gov/geo/

Up-regulated or higher (369):
Pdzrn3, Epha4, 1500009L16Rik, Casp8ap2, D530017H19Rik, 1700056N10Rik, Adsl, Gal3st1, Trhde, Mlip, Fhl2, Vps33b, Rad1, Rerg, 6330415B21Rik, Tshz3, AW060748, Lncpint, 4930502M04Rik, Slc16a14, Celf5, Gabra5, Ppid, Camk2b, Ganc,
Mir124-2hg, Ngef, Gh, Rras2, Trim67, Gm19521, Serpind1, Lratd1, Spock3, Reps2, Sesn1, AW549269, Pcdhb20, Bcl11b, 3110080O07Rik, Gabra3, B230117O15Rik, Hapstr2, Midn, P3h3, Rnf169, C030014I23Rik, Ccn2, D5Ertd255e, Zeb2,
Pcsk1, Lmln, Wscd2, Vstm2a, Myt1, Cnpy1, Hltf, Suox, Hspa1b, Ninj2, Tmem74, Dlx1, 4833422C13Rik, Trip4, Insyn2b, Neurl1b, S100a6, Tenm3, Hace1, A930041H05Rik, Kcnb1, Itih2, Msc, Blnk, Fgf13,
Pcdhb17, Tdo2, Atg101, Hpcal4, Mex3b, 2900027M19Rik, Spink10, Sowaha, Hectd2os, Crhbp, Zfp954, Phf20, C230037E05RIK, Snph, Hoxb5, Gprc5c, Kctd16, Zfp251, Phtf1, Gal, Ubxn2b, Kctd3, 2410124H12Rik, Clpp, Pcif1,
9330159F19Rik, Zfp949, Spc24, Crym, BB182297, Zfp109, Cck, Kdm8, Kcnf1, Bcl11a, Mela, Pls3, Pofut4, Sox2, Rspo2, Wdr44, Tnr, Grm8, Cnpy4, Mcf2, Ogn, Arc, Syt16, Plp2, Ttll1,
Pamr1, Igfbp6, Pnma2, Zfp7, Kif21b, Scara3, Pank3, Igkj1, Spag7, 6330510M09Rik, Dzank1, Plppr5, Gpcpd1, Epha7, Olfml2b, Satb1, Haglr, Gabra4, Rprml, Tsks, Zdhhc20, Syt17, Ctxn1, Serpinb1b, Nppc,
Gpc5, Cabp1, Thsd7a, Cbr3, Lrrc42, Rasl10a, Sst, Hey2, Serinc5, BC010981, Wipf3, Cbln2, Hoxb2, BB212172, Enpp1, Ctu1, Plekhh1, Prl, Zfp354b, Lmo3, 9330121K16Rik, Gabrg1, Creg2, Uncx, Tac1,
Fos, 4921524J17Rik, Hars2, Slc16a7, E230008J23Rik, Ppfia2, C230098O21Rik, Meak7, Necab1, Hnrnph2, AI852580, Plppr4, Mkx, Grik5, Sall2, Gphn, Crh, 4831440E17Rik, Iqgap2, Plekhg2, Acsl3, Kcnc2, Dubr, Rbp4, 4930412F09Rik,
Sv2a, Slc2a13, Zcchc9, Tafa1, AI987944, Lrrtm2, Ltf, Ccdc85a, Cntn3, Lrrtm1, Cracdl, Sipa1l3, Nkain2, Spx, Stum, AI448005, Kctd4, Glra2, Pcdh8, D330022H12Rik, Zfp667, Alkbh2, Jph3, Svop, Slc47a1,
Pde8b, Synpr, Gm1976, Htr5b, Mtmr12, Kcnq5, Krit1, 4931432E15Rik, Anxa11, Zcchc4, Pkib, E330037M01Rik, Pcsk2, Lrch2, Neurod6, C330006P03Rik, AA407881, Garem2, Lingo1, Smug1, Tac2, Smim45, Khdrbs3, Fezf2, Hoxa5,
Hoxc4, AA414768, Lrif1, Sec11c, Scn3a, Alas1, Mtif2, Sdf2l1, Lamp5, Mrpl36, Zfp458, Gm15706, Ftx, Olfm3, Cadm2, Rps6kb2, Npy2r, Mcf2l, Dync1li1, Evc2, LOC102635290, Nr2f1os, Apol8, 6430537K16Rik, Nr2c2,
AU021128, Nfkbie, Polr1b, Zfp811, Fubp3, Ccdc106, Nim1k, D030041H20RIK, Rims4, Mal2, Gldc, 3110080E11Rik, BC030499, Pxylp1, Camkv, Fxyd7, Jpt2, Grm5, Hoxb6, Prg4, Stmn1, Icam5, Xkr4, Zfp950, Hpca,
Klhl2, Fam124a, 1500015A07Rik, Zfp748, C78692, Pcdhb9, Vamp3, Radil, Cnih3, Cep70, Hoxd4, Mageb16, Gemin2, Prdm15, Zfp882, Tmem44, Stxbp6, Klhdc2, BC028454, Orai3, Zfp566, AV099323, Rrp36, Commd6, Smoc2,
Grik2, Dbt, Dgkh, Rfc5, A330075M08Rik, Adrb1, 5730409N24Rik, Nlk, Cdh1, Dnase2a, Cdk10, 1700010K23Rik, Dusp14, Terf1, Mpv17l, Ca15, Nmu, Gm10419, Prl2c2, Lrrc7, Mpped1, Decr2, Lrrc75b, Epha10, Dync2i2,
Foxg1, 5031426D15Rik, Gcg, Cdh11, Cga, Rexo4, 4930579G24Rik, Gpr22, Pde1a, Lhx2, Tmem150c, Slx9, Gm9963, Ephb6, Prex2, D230019N24Rik, Zfp420, Dkk3, Npy1r

Down-regulated or lower (230):
Oasl2, Anp32a, Aga, Lhx1, Ephx1, Lrrc23, 1700129C05Rik, Clec2l, Lilrb4a, Ifi35, Ppp1r17, Col9a3, Hmga1, Parp14, H2-K1, Slc6a4, Psmb9, G6pdx, Rnf19b, Slc6a3, Tfe3, Slc29a4, Zfp213, Bcan, Gpx3,
Tex10, Irx2, Mmp14, Ifi44, Gimap8, Usp5, Tmem151a, Ifi27l2a, Fxr2, Trim80, C1qc, Trim30a, Rtp4, Irf7, Oas1b, Lgals3bp, LOC67527, Hspb8, Slc16a6, Pla2g7, Opn3, Spp1, Cadm3, Ifitm3, Cygb,
Gbp10, Slc18a2, Igtp, Metrn, Pdk2, A2m, Irgm2, Plac9, Rgs8, Calca, Nrk, Aldh1a1, Cptp, Slc45a1, Psma8, Irgm1, Sh3glb1, AA408251, Oas1g, 2310069G16Rik, Mgmt, Ubash3b, Calcb, Selenon, Slc7a5,
Nfkbia, 4930421J07Rik, Mpeg1, Spock2, Fcgr2b, Plac8, C1qb, Kcna7, Slc1a6, Agpat1, 9530056K15Rik, Tmem119, Kcnq4, Plekhd1, Xaf1, Rnf213, Alkbh7, Mxra8, Adipor2, Fgd2, Gbp7, Slfn2, Parp12, Ifit1, Slc4a5,
Fgf1, Gm9706, Tlcd2, Cd52, Tgtp1, Lgals9, Carmil3, Cyp26b1, Ly86, Parp9, Hapln4, Podxl2, Samd9l, Celf3, H2-T10, Ppp6r1, 2310030G06Rik, Lsr, Trav9d-3, Adarb1, Efs, Usp18, St8sia5, Slc13a4, Gdf10,
Ctss, C2, Pigt, Cd274, Ifit2, Yars1, Atp1b2, Serpinf1, Gnasas1, Nfe2l1, C4b, Ifi205, Pltp, Gm20559, H2-T23, H2-M3, Th, Irf9, Irf8, Ly6a, Psmb8, Pbx3, Nmnat2, Slfn8, Selplg,
C1s1, Ifi27, Ifit3, Stk17b, Vstm2l, Ccl5, AU016128, Irx3, Clec7a, Pakap, Nmi, Trim25, Gbp3, Rbpms2, Slco4a1, Syt12, Mob2, Tle5, H2-L, Vamp1, Hsd11b1, Tst, Il20rb, Lmod1, Eml2,
Fhad1, Ttbk1, Ifi47, 2900017F05Rik, Sdr39u1, Smoc1, Lyl1, Entpd2, Icmt, Homer3, Gbp2, Ifih1, Dtx3l, Stat1, Grin2c, Tyrobp, Cbln3, Lrfn4, Ap5b1, Pccb, Anxa2r1, C1qa, Hk2, Tmem212, Unk,
Srp54b, Gm10308, D17Ertd763e, Ccl12, Rsad2, Zc3hav1, Ly6e, Eomes, Calml4, Tril, Oas2, Lgals3, Crk, Cdc42ep1, Cd24a, Pld4, Iigp1b, Minar2, Trim54, Cntn6, Ppp2r3a, Gclm, Hexb, Pik3r3, H2ac18,
Capns1, Pcsk6, Tph2, Pcbd1, Slc6a2
